Organism: Homo sapiens
Source: Enrichr library MCF7 Perturbations from GEO
Set type: genes differentially expressed in MCF7 cells after a perturbation
Resource: http://www.ncbi.nlm.nih.gov/geo/

Up-regulated or higher (270):
B4GALT5 ELAPOR1 ADAMTS19 TMEM135 NBPF8 KPNA3 TENT4B RBBP5 SGO2 SERBP1 FAM133A LOC100509683 TBPL1 FAM111B IRX3 STK26 ANP32E SLC25A36 GOLT1B RASEF MRPS30 NAP1L2 SLC25A32 RUMY4 MALRD1
LOC100506201 TOP2A MAP4K5 SGK3 RNF149 OIP5-AS1 HSPH1 HSPA1A DCPH1 RPE POLR1G TUBD1 EEIG2 SEC22B MORC2 PNP PPIG DDX24 NRIP1 LOC100509558 CCDC59 PCDHGA4 SMC3 C6orf141 PNO1
AREG HSPA4L USP1 GRB2 CCND1 DDIAS H4C3 MYCBP2 VMP1 HOOK1 RPL7AP9 ERVMER34-1 PLS1 PEG10 CLDN12 PCDHB6 NR4A2 FICD CROT SPC24 DKK1 SYNPO2 ACBD3 TPBG PNPT1
SECISBP2L PFDN2 NEDD4 NPEPPS FKBP14 KCNK6 EIF1AX EHBP1 XBP1 OTUD6B TBCCD1 MXI1 NUFIP1 SNHG3 TMA16 CHCHD3 CCDC86 TOP1 HEATR1 SECISBP2 GHR THAP9-AS1 ZNF492 DKC1 NOP2
MINPP1 ARMC1 TFF3 GNPNAT1 ZNF562 STAM SCML1 WWP1 TRGC2 UBE2Q2 IGFBP4 TTI2 SRGAP2C ANKRD20A9P KBTBD6 SLC25A33 MANSC1 ZNG1F ELOVL7 MAL2 THUMPD1 LYAR CBX3 PABPC4 CIP2A
GOLIM4 CEP170 ZNF468 AMD1 RYBP CDC73 RBM24 CAP2 HOXA5 SMIM15 ATP6V1A UGCG RPPH1 CXCR4 PGBD4 ACTL6A MED1 LOC400768 MRPL50 KCTD3 GAB2 WASF1 TRAPPC6B LOC100507328 TMEM263
XRCC2 IRS2 GFPT1 NT5C3A CASC23 UFL1 DEPDC1 ZBED6 OPHN1 AR ASPM LXN RRP15 LYSMD3 NECAP1 RPF2 CPOX SRRD CDADC1 ATP8B1 FERMT2 RBM27 ABCE1 RPL22L1 SEC24A
WDR70 UTP20 MIR21 TMEM243 ESF1 CEBPZ MGC27345 NUDCD1 BCS1L STK39 ELF1 DDX27 DDX21 BAMBI SEC13 PTP4A2 AIRIM SFXN1 SCML2 FBXO45 LOC100134445 GATA3 ALG10B RMND1 CHUK
CHD1 ZWILCH GAS2L3 GARS1 MYB ISOC1 DARS1 AHSA1 PPAN CSGALNACT2 CCNT1 TMEM126A TTC3 NDUFAF2 SPRY2 MIR17HG PUS3 HOXC6 KLHL8 TMEM123 CISD1 TOB1 MALAT1 GOLGA2 ACBD5
PA2G4P4 GMCL2 ROBO1 RAB23 NMD3 ZNF281 UGDH FABP5 WASF3 PAPSS1 NR5A2 DLEU1 STRADB PRMT3 YWHAG EIF5B H4C4 RASD1 PPP1R3C EPRS1 TARP LINC00294 FMR1 LURAP1L NBPF1
MPHOSPH10 BMPR1B GCA GNG5 SEMA3C LOC100506661 GPX8 C2orf69 ARMCX3 GTPBP4 HSPA1B ALDH9A1 HACD2 NAA50 WDR12 ARL5B LOC441179 SPIN1 SPTY2D1 OSCAR

Down-regulated or lower (330):
AAMP, ABHD17C, ACLY, ACP4, ACTR1B, ACYP2, ADCY6, ADGRG1, ADM5, AKTIP, ALDH4A1, ANKRD52, ANXA2, ANXA2P2, AP1S3, AP3S1, APP, ARF5, ARHGAP17, ARID1A, ARL2BP, ARPC4, ASAP1, ATG4D, ATOSA,
ATP5F1B, ATXN1L, BDKRB2, BICD2, BICRA, BNIP2, BST2, BTBD3, C1orf52, C1orf94, C8orf76, CALCOCO1, CAMK1D, CAPN2, CARNMT1, CASKIN2, CDK18, CDK8, CDYL, CEBPA, CERS2, CERS6, CFL2, CHAC2, CHMP5,
CHRAC1, CHST12, CLIC1, CLIC3, CMC2, CNOT11, CORO1A, CPNE2, CRABP2, CRAT, CRIP2, CSRP2, CTSV, CYB561D2, CYP20A1, CYREN, DAG1, DCAF7, DCBLD2, DDAH2, DDIT4, DENND10P1, DENND6A, DENR, DEPDC1B,
DHRS4, DHTKD1, DKFZP586I1420, DMXL2, DOK7, DONSON, EBAG9, EED, EEF1A2, EFNA1, EHF, ELF3, ELF5, EMP2, EPDR1, ERBIN, ERO1A, EZH2, FA2H, FADS3, FAM117A, FAM177A1, FAM217B, FAM222A, FAM222B,
FAM3C, FAM78A, FAR2P2, FBXL19, FBXO8, FKBP2, FLNA, FOS, FOXO6, FYTTD1, FZD6, G3BP2, GDE1, GLIS2, GNB1, GPD1L, GPN2, GPR143, GRAMD2A, GRAMD4, GSTZ1, GTF2IRD1, GUCD1, H2AZ2, H2BC8,
HEG1, HMOX1, HNRNPF, HPCAL1, ICMT, IER2, IFNGR2, IGDCC3, IL20, IMPA1, INHA, INPP5J, ITGA2, JDP2, JPT1, JUNB, KAT7, KATNIP, KBTBD8, KCNN4, KDM3B, KDM7A-DT, KIAA1191, KIF11, KIF5B,
KRT80, KTI12, L1CAM, LCOR, LDAF1, LENEP, LMNB1, LOC100288985, LOC100506295, LOC100506918, LOC100508342, LRP11, LY6E, MAD2L1, MAGOH, MAP1S, MAP7D1, MAPK6, MB, MED20, MED6, MEIS2, MEPCE, MKNK2, MLEC,
MMGT1, MMP15, MMP17, MNX1, MOB4, MRGBP, MRPS9, MSH2, MTMR2, MTMR4, MYDGF, NACC1, NACC2, NAPG, NCEH1, NDC1, NDFIP1, NECTIN2, NEK7, NETO2, NEU1, NFIB, NHSL3, NOL12, NOTCH3,
NPNT, NR1D2, NTN4, NUTM2B, NXT2, OAZ2, OSCP1, OTUD3, PALS1, PANK3, PBX3, PDHX, PEBP1, PET117, PGCKA1, PHACTR2, PHF13, PIK3C2B, PIP5K1C, PIP5KL1, PITPNB, PLEKHA1, PNPLA8, POLDIP2, POLR3K,
POMP, PPL, PPP1R16A, PRR15L, PRRT2, PRRT3, PRSS8, PURA, PURB, RAB15, RAB1A, RAB39B, RAB4A, RAB5A, RAC1, RANBP9, RAP1B, RBBP7, RBM38, RBPJ, RCN2, REEP5, RETREG3, RHBDD2, RHNO1,
RMI1, RRM1, SACM1L, SAT2, SDC1, SERTAD1, SERTAD3, SETD1B, SGPL1, SGPP1, SIGIRR, SIVA1, SLC25A3, SLC26A2, SLC39A6, SLC4A2, SLC9A8, SMAP1, SMARCA5, SMCO4, SMIM29, SMN2, SNAPIN, SNRNP27, SOCS5,
SORL1, SOWAHA, SOX9, SPATA2, SPATA20, STAMBP, STC1, STMN1, SUB1, SUMF1, TCF7L1, TDG, TEAD3, TENT5B, TGFBR1, TIMM17A, TM7SF2, TMCO1, TMEM167A, TMEM170B, TMEM185B, TMEM39B, TMEM59L, TMEM65, TMEM9,
TMEM9B, TMPRSS4, TNFRSF12A, TNS3, TOGARAM1, TOP2B, TRAPPC1, TRIM16, TRIM28, TRIM56, TST, TUSC2, TYMSOS, UBE2A, UBE2D1, UBE2F, UBR7, UBTD1, ULK1, UNG, UPRT, VIPR1, VTCN1, VTI1B, WWC3,
YPEL3, ZBTB5, ZFAND3, ZFYVE21, ZMAT3

Gene list: miR-101 overexpression GSE31397 mcf7:149
Study: GSE31397
